LJP005 HS578T 24H-foretinib-1.11
Homo sapiens, Enrichr library LINCS L1000 Chem Pert

Set type: genes differentially expressed after treatment with a drug or compound
Resource: https://clue.io/

Up-regulated or higher (71):
SGCE, SPRR1A, KDM5D, PTPN12, DDX3Y, SORBS1, TENT5A, UGCG, PEG10, F2RL1, SEMA4C, EDNRB, PLA2G2A, SCD, EZR, HBD, GRN, FGF13, MT1X, BLVRB, CLEC3B, HOPX, TUBB2A, TGFBR3, CLC,
GDPD5, FABP4, IMPA2, H1-2, ABCA8, LDLR, CFD, LTF, FLI1, CRYAB, RPS4Y1, FOXC1, DHCR24, FBLN5, HMGB3, FEZ2, RHOB, S100A9, AQP1, TIMP3, CA1, ANK2, DUSP1, GSN, CD24,
F13A1, SPP1, MT1F, PCK1, ANGPT1, STOM, CELF2, IQGAP1, APOD, CCN2, RRAGC, H2BC12, EIF1AY, PLPP1, ITM2A, DHRS2, SCD5, PTGER4, MFAP5, HMGCS1, HMOX1

Down-regulated or lower (38):
- ADD3 (adducin 3)
- C2CD5 (C2 calcium dependent domain containing 5)
- C4BPA (complement component 4 binding protein alpha)
- CCNE2 (cyclin E2)
- CDC45 (cell division cycle 45)
- CDC6 (cell division cycle 6)
- DCK (deoxycytidine kinase)
- DKK1 (dickkopf Wnt signaling pathway inhibitor 1)
- ECT2 (epithelial cell transforming 2)
- EFS (embryonal Fyn-associated substrate)
- ERGIC2 (ERGIC and golgi 2)
- GINS1 (GINS complex subunit 1)
- GPX2 (glutathione peroxidase 2)
- HMGA1 (high mobility group AT-hook 1)
- HSPA8 (heat shock protein family A (Hsp70) member 8)
- IGFBP4 (insulin like growth factor binding protein 4)
- IKBKE (inhibitor of nuclear factor kappa B kinase subunit epsilon)
- KCNK3 (potassium two pore domain channel subfamily K member 3)
- LSM5 (LSM5 homolog, U6 small nuclear RNA and mRNA degradation associated)
- MYBL1 (MYB proto-oncogene like 1)
- NET1 (neuroepithelial cell transforming 1)
- ODC1 (ornithine decarboxylase 1)
- PEX11A (peroxisomal biogenesis factor 11 alpha)
- PLAT (plasminogen activator, tissue type)
- PLCB4 (phospholipase C beta 4)
- PLOD2 (procollagen-lysine,2-oxoglutarate 5-dioxygenase 2)
- RAD51AP1 (RAD51 associated protein 1)
- RFC3 (replication factor C subunit 3)
- RRM1 (ribonucleotide reductase catalytic subunit M1)
- RRM2 (ribonucleotide reductase regulatory subunit M2)
- SERPINA1 (serpin family A member 1)
- SERPINI1 (serpin family I member 1)
- TBX3 (T-box transcription factor 3)
- TFPI2 (tissue factor pathway inhibitor 2)
- TFRC (transferrin receptor)
- TOP2A (DNA topoisomerase II alpha)
- UGDH (UDP-glucose 6-dehydrogenase)
- ZWINT (ZW10 interacting kinetochore protein)
